# Cytarabine (hydrochloride)_NCI-H661

Organism: Homo sapiens
Source: Harmonizome dataset Tahoe Therapeutics Tahoe 100M Perturbation Atlas
Set type: drug perturbation
Association: gene-drug perturbation associations by differential expression of gene following drug perturbation
Measurement: gene expression by RNA-seq

Cytarabine (hydrochloride) perturbation in NCI-H661 cell line (Tahoe Therapeutics)

Increased expression (100):
- TSC22D2 (TSC22 domain family member 2)
- ZNF292 (zinc finger protein 292)
- PCBP2 (poly(rC) binding protein 2)
- PICALM (phosphatidylinositol binding clathrin assembly protein)
- HDAC9 (histone deacetylase 9)
- NPM1 (nucleophosmin 1)
- EEF1A1 (eukaryotic translation elongation factor 1 alpha 1)
- DST (dystonin)
- WDR43 (WD repeat domain 43)
- POLR2B (RNA polymerase II subunit B)
- PPP4R1 (protein phosphatase 4 regulatory subunit 1)
- NCKAP1 (NCK associated protein 1)
- RERE (arginine-glutamic acid dipeptide repeats)
- RAPGEF2 (Rap guanine nucleotide exchange factor 2)
- ADAM9 (ADAM metallopeptidase domain 9)
- PPM1B (protein phosphatase, Mg2+/Mn2+ dependent 1B)
- RBM33 (RNA binding motif protein 33)
- PRKAG2 (protein kinase AMP-activated non-catalytic subunit gamma 2)
- FIP1L1 (factor interacting with PAPOLA and CPSF1)
- YAP1 (Yes1 associated transcriptional regulator)
- ACSL3 (acyl-CoA synthetase long chain family member 3)
- CCNL1 (cyclin L1)
- GASK1B (golgi associated kinase 1B)
- PSME4 (proteasome activator subunit 4)
- MKLN1 (muskelin 1)
- HNRNPA1 (heterogeneous nuclear ribonucleoprotein A1)
- CFL2 (cofilin 2)
- MEMO1 (mediator of cell motility 1)
- HYCC1 (hyccin PI4KA lipid kinase complex subunit 1)
- KIF1B (kinesin family member 1B)
- DMXL1 (Dmx like 1)
- MB21D2 (Mab-21 domain containing 2)
- PUM2 (pumilio RNA binding family member 2)
- CCNY (cyclin Y)
- CYP51A1 (cytochrome P450 family 51 subfamily A member 1)
- FAR1 (fatty acyl-CoA reductase 1)
- HMGCS1 (3-hydroxy-3-methylglutaryl-CoA synthase 1)
- ZFAND3 (zinc finger AN1-type containing 3)
- NAMPT (nicotinamide phosphoribosyltransferase)
- USP12 (ubiquitin specific peptidase 12)
- ITGAV (integrin subunit alpha V)
- XPO1 (exportin 1)
- ENAH (ENAH actin regulator)
- CAMKMT (calmodulin-lysine N-methyltransferase)
- SPAG9 (sperm associated antigen 9)
- DSCAM (DS cell adhesion molecule)
- MTF2 (metal response element binding transcription factor 2)
- FBXO11 (F-box protein 11)
- SUPT5H (SPT5 homolog, DSIF elongation factor subunit)
- NTM (neurotrimin)
- MYH9 (myosin heavy chain 9)
- USP3 (ubiquitin specific peptidase 3)
- MYO10 (myosin X)
- IGF2BP3 (insulin like growth factor 2 mRNA binding protein 3)
- HNRNPA3 (heterogeneous nuclear ribonucleoprotein A3)
- MBOAT2 (membrane bound glycerophospholipid O-acyltransferase 2)
- SYT1 (synaptotagmin 1)
- TPM3 (tropomyosin 3)
- PLEKHB2 (pleckstrin homology domain containing B2)
- LHFPL6 (LHFPL tetraspan subfamily member 6)
- APP (amyloid beta precursor protein)
- ELF2 (E74 like ETS transcription factor 2)
- POTEF (POTE ankyrin domain family member F)
- MIER1 (MIER1 transcriptional regulator)
- AKAP9 (A-kinase anchoring protein 9)
- EMC1 (ER membrane protein complex subunit 1)
- ZEB2 (zinc finger E-box binding homeobox 2)
- ANKRD33B (ankyrin repeat domain 33B)
- RHEB (Ras homolog, mTORC1 binding)
- CCDC88A (coiled-coil and HOOK domain protein 88A)
- SLC35F5 (solute carrier family 35 member F5)
- ABI1 (abl interactor 1)
- ACTR3 (actin related protein 3)
- PDGFC (platelet derived growth factor C)
- FAM168A (family with sequence similarity 168 member A)
- NPTN (neuroplastin)
- MYL6 (myosin light chain 6)
- ZBTB35 (zinc finger and BTB domain containing 35)
- DDX3X (DEAD-box helicase 3 X-linked)
- GPCPD1 (glycerophosphocholine phosphodiesterase 1)
- PDS5B (PDS5 cohesin associated factor B)
- SERTAD2 (SERTA domain containing 2)
- PAWR (pro-apoptotic WT1 regulator)
- ZNF451 (zinc finger protein 451)
- XPO4 (exportin 4)
- CAMTA1 (calmodulin binding transcription activator 1)
- SPTBN1 (spectrin beta, non-erythrocytic 1)
- NBAS (NBAS subunit of NRZ tethering complex)
- RBM20 (RNA binding motif protein 20)
- AFAP1 (actin filament associated protein 1)
- MAP4K4 (mitogen-activated protein kinase kinase kinase kinase 4)
- CDC73 (cell division cycle 73)
- SREK1 (splicing regulatory glutamic acid and lysine rich protein 1)
- RAPH1 (Ras association (RalGDS/AF-6) and pleckstrin homology domains 1)
- KMT2C (lysine methyltransferase 2C)
- EIF3H (eukaryotic translation initiation factor 3 subunit H)
- UBE3A (ubiquitin protein ligase E3A)
- PPP1CB (protein phosphatase 1 catalytic subunit beta)
- VAPA (VAMP associated protein A)
- HNRNPH3 (heterogeneous nuclear ribonucleoprotein H3)

Decreased expression (100):
- VIM (vimentin)
- TMSB10 (thymosin beta 10)
- CDH6 (cadherin 6)
- PTMA (prothymosin alpha)
- COL11A1 (collagen type XI alpha 1 chain)
- GAPDH (glyceraldehyde-3-phosphate dehydrogenase)
- HSPA5 (heat shock protein family A (Hsp70) member 5)
- HSP90AA1 (heat shock protein 90 alpha family class A member 1)
- NUCKS1 (nuclear casein kinase and cyclin dependent kinase substrate 1)
- PCLO (piccolo presynaptic cytomatrix protein)
- CADM2 (cell adhesion molecule 2)
- HSP90B1 (heat shock protein 90 beta family member 1)
- RPLP1 (ribosomal protein lateral stalk subunit P1)
- GNAS (GNAS complex locus)
- MARCKS (myristoylated alanine rich protein kinase C substrate)
- TOP2A (DNA topoisomerase II alpha)
- RPS6 (ribosomal protein S6)
- RPS8 (ribosomal protein S8)
- MKI67 (marker of proliferation Ki-67)
- ERBB4 (erb-b2 receptor tyrosine kinase 4)
- RPS16 (ribosomal protein S16)
- ARL6IP1 (ARL6 interacting reticulophagy regulator 1)
- GPC3 (glypican 3)
- YWHAB (tyrosine 3-monooxygenase/tryptophan 5-monooxygenase activation protein beta)
- H1-0 (H1.0 linker histone)
- IRF2BP2 (interferon regulatory factor 2 binding protein 2)
- TPT1 (tumor protein, translationally-controlled 1)
- PCDH9 (protocadherin 9)
- MYL12B (myosin light chain 12B)
- RBMS3 (RNA binding motif single stranded interacting protein 3)
- FOXP2 (forkhead box P2)
- MEIS2 (Meis homeobox 2)
- MDK (midkine)
- CAVIN1 (caveolae associated protein 1)
- RPL12 (ribosomal protein L12)
- PEG10 (paternally expressed 10)
- CNRIP1 (cannabinoid receptor interacting protein 1)
- RPS24 (ribosomal protein S24)
- PFN1 (profilin 1)
- RPS21 (ribosomal protein S21)
- RPL35A (ribosomal protein L35a)
- RPS19 (ribosomal protein S19)
- SRP72 (signal recognition particle 72)
- NIPBL (NIPBL cohesin loading factor)
- NR2F1 (nuclear receptor subfamily 2 group F member 1)
- CALR (calreticulin)
- CENPF (centromere protein F)
- HMGB1 (high mobility group box 1)
- RPL34 (ribosomal protein L34)
- HCN1 (hyperpolarization activated cyclic nucleotide gated potassium channel 1)
- RPLP0 (ribosomal protein lateral stalk subunit P0)
- COL1A2 (collagen type I alpha 2 chain)
- HSPB1 (heat shock protein family B (small) member 1)
- HNRNPU (heterogeneous nuclear ribonucleoprotein U)
- SF3B2 (splicing factor 3b subunit 2)
- CKAP2 (cytoskeleton associated protein 2)
- RPL11 (ribosomal protein L11)
- FTL (ferritin light chain)
- PTGES3 (prostaglandin E synthase 3)
- RPL19 (ribosomal protein L19)
- RACK1 (receptor for activated C kinase 1)
- KIF4A (kinesin family member 4A)
- PPDPF (pancreatic progenitor cell differentiation and proliferation factor)
- RSL1D1 (ribosomal L1 domain containing 1)
- TPR (translocated promoter region, nuclear basket protein)
- GOLGA4 (golgin A4)
- LOC102724023 (glutamine amidotransferase class 1 domain containing 3B)
- CALM2 (calmodulin 2)
- RPL38 (ribosomal protein L38)
- MTDH (metadherin)
- RPS3 (ribosomal protein S3)
- SERF2 (small EDRK-rich factor 2)
- HNRNPH1 (heterogeneous nuclear ribonucleoprotein H1)
- HSPD1 (heat shock protein family D (Hsp60) member 1)
- MAP4 (microtubule associated protein 4)
- EIF5B (eukaryotic translation initiation factor 5B)
- DPYD (dihydropyrimidine dehydrogenase)
- PAFAH1B1 (platelet activating factor acetylhydrolase 1b regulatory subunit 1)
- ACTN4 (actinin alpha 4)
- YBX1 (Y-box binding protein 1)
- ADGRL2 (adhesion G protein-coupled receptor L2)
- RPLP2 (ribosomal protein lateral stalk subunit P2)
- DEK (DEK proto-oncogene)
- SLC25A5 (solute carrier family 25 member 5)
- HS3ST5 (heparan sulfate-glucosamine 3-sulfotransferase 5)
- RPS27 (ribosomal protein S27)
- YWHAZ (tyrosine 3-monooxygenase/tryptophan 5-monooxygenase activation protein zeta)
- EIF1 (eukaryotic translation initiation factor 1)
- S100A10 (S100 calcium binding protein A10)
- AKAP12 (A-kinase anchoring protein 12)
- SMC4 (structural maintenance of chromosomes 4)
- RPL27A (ribosomal protein L27a)
- RAD21 (RAD21 cohesin complex component)
- RPL28 (ribosomal protein L28)
- NUSAP1 (nucleolar and spindle associated protein 1)
- METAP2 (methionyl aminopeptidase 2)
- FAM177A1 (family with sequence similarity 177 member A1)
- LRRC4C (leucine rich repeat containing 4C)
- PSMA7 (proteasome 20S subunit alpha 7)
- SGO2 (shugoshin 2)
